Screen: Cell-essential genes in NCI-H2030
Species: Homo sapiens
Database: BioGRID ORCS
Description: To identify gene hits at an FDR < 0.05, ORCS estimated FDRs for the CERES Avana dataset using customized gold-standard positive and negative sets of genes. The custom positive set included genes essential in at least 90% of cell lines in both the CERES Avana dataset (PMID:29083409) and the 10 lines included in Bertomeu et al. (PMID:29038160). The custom negative set included genes essential in zero cell lines from one of the two datasets and in <=10% of the other dataset.
Cells: NCI-H2030 (Lung Cancer Cell Line)
Setup: Timecourse, 21 Days
Phenotype: cell proliferation
Library: Avana (CRISPRn, knockout, Cas9)
Format: Pool, negative selection
Genes scored: 17670
Analysis: CERES
Hit criterion: Score.2 (FDR) < 0.05
Study: Meyers RM (2017), PMID 29083409

Hits (1775):
SNRPF, WEE1, RPL12, PSMA6, NEDD1, PCNA, TBC1D3C, SNRPD1, ATP6V0C, SMU1, PSMB3, PSMA3, PSMA1, EEF2, PSMD14, SNRNP200, YARS1, POLR2L, SF1, RAN, PRPF19, COPB1, PSMD7, CHAF1B, HNRNPK,
SMC2, SNRPB, RFC3, SARS1, LUC7L3, CDC16, RPL37, KPNB1, EIF2S1, PHF5A, CDK1, SRSF2, POLR1C, RPS20, MYC, VCP, ALG11, RRM1, LSM2, SF3A1, LTO1, RPL4, ANKLE2, TXNL4A, INTS9,
EXOSC8, RPL18, CDC45, TUBB, ATP6V1B2, RPS13, SBDS, PSMA5, XAB2, VPS25, FARSB, GINS2, DBR1, COPB2, POLR2I, RPL9, UTP15, POLR3A, MMS22L, BRF2, CCT3, GPN1, EIF2B3, RACK1, GUK1,
SOD1, PSMA2, DONSON, PMPCA, ESPL1, RRM2, RPS11, TARS1, RFC2, AARS1, EIF3A, CDC27, NCAPG, HSPA9, DPAGT1, BUB3, POLD3, CDC123, ETF1, NARS1, KIF11, MAK16, RUVBL1, WBP11, RPL24,
PSMB5, RBM25, PFDN2, PSMC3, DHX37, LONP1, ATP1A1, MED11, U2AF1, RABGGTB, WDR82, RBM22, UTP4, RPA1, SF3B4, RNGTT, TRNT1, ATP6V1F, PRPF8, PLK1, POLR2E, SYS1, CKAP5, PAFAH1B1, COPG1,
SAP30BP, SDE2, NUF2, RNPC3, UBE2M, MTREX, TRAPPC3, PRPF31, WDR43, ATP6V0B, PSMB4, PUF60, SPC24, POLR2A, SNAPC3, CDCA8, INTS11, NCBP2, HAUS1, PDRG1, CDC5L, TRMT112, RPL5, DDB1, NCAPG2,
GTF3A, PRELID1, SF3B5, EIF1AD, IARS1, PPP2R1A, BUD31, TBC1D3H, COG3, RPS16, TCP1, MTBP, RPL11, POLR3F, CLTC, GPS1, NCAPD3, TAF6, RPS6, H3C15, CHMP6, UBTF, DDX56, COPA, NELFB,
MED30, RPL7, RPS9, NOP56, SS18L2, PSMD6, SUPT6H, FAU, DNAJC17, DHDDS, CHEK1, INTS3, ZMAT2, POLR2B, TBCB, ANAPC11, CARS1, DHX8, ATP6V1A, LRR1, SNRPE, TUBGCP2, RPS24, URB1, SRBD1,
TOP2A, ALG2, AIRIM, AURKB, SNRPA1, SNRPD2, HYOU1, PSMC5, POLR3H, CDC23, SRSF1, RPL27A, PCID2, CDK7, POLR2J, MED8, EIF4A1, RPL23, POLR2D, POLR3B, SPOUT1, TIMELESS, MCM7, ECT2, CIAO3,
DDX49, PSMD4, ELP5, YRDC, DUT, KARS1, RPL32, COPS3, CDC7, NUS1, RPL14, RPL8, USP5, RPS15A, MVK, RPL27, UTP20, SNRPG, TONSL, RUVBL2, ELP1, RPAIN, MCM2, PSMA4, GEMIN5,
ATP2A2, PSMG4, RPAP1, CCT2, MASTL, MARS1, SEC13, SF3B1, ELP6, SRSF3, WDR5, NSF, NIP7, SNU13, NUDT21, DTYMK, XPO1, NDC80, WDR18, ZPR1, ARL2, SF3B3, MAD2L2, ANAPC2, TXN,
DDX41, SF3A2, CCT4, NFS1, XRCC6, GPN2, RCC1, NAA50, EIF3CL, SGO1, SON, NCBP1, SNRNP25, BIRC5, RPS8, CHAF1A, NEDD8, CTCF, SRSF7, ISCU, CRNKL1, PSMA7, ECD, XRN2, NOP58,
DDX10, CLP1, CDK9, SSRP1, PELP1, KIF23, CLNS1A, DDX54, GGPS1, PSMD13, RPS3, PRC1, SRP54, MED4, RMP64, SNAPC5, CFAP298, IK, UBR4, COPS6, TUT1, ANAPC4, POLE2, DYNLRB1, TSR1,
SAP18, PMPCB, GINS1, AURKA, DDX55, PRIM1, SFPQ, FBL, DTL, PRPF38A, MCM5, PRMT1, BUD23, BORA, CDC20, RSL24D1, NUP133, ISY1, NMD3, HNRNPH1, PRPF38B, NOP2, USP36, LSM8, U2AF2,
TRAPPC1, QARS1, SNAPC1, METTL16, BYSL, SSU72, EIF3G, TLN1, DHX15, GTF2B, RPS29, EIF3M, NOC3L, RNMT, NUP85, POLE, SPC25, EIF3B, NAA15, PHB1, RSL1D1, RBM8A, TBCD, CAPZB, PSMD3,
ARIH1, ALDOA, WNK1, GRPEL1, RRP12, PAM16, LYRM4, EIF4A3, PRPF4, UBL5, RPL18A, WARS1, NOL10, MTOR, RPS28, COPS5, RABGGTA, DDX47, CDC42, EIF5, GSPT1, VPS13D, RACGAP1, PPWD1, POLR3K,
SKA3, OSGEP, SMC3, RBBP5, RPS19, WDR74, RPS14, CUL1, SNW1, COPZ1, VPS33A, TRAPPC8, SLC39A7, GINS4, RPL17, GAPDH, DNM1L, PSMB7, EIF3I, CSNK2B, UBE2I, ATP6V1G1, PPP1R2, UBA2, PDCD11,
LSM6, RPL35, NUP205, RBM39, RPL31, DYNC1I2, WDR73, PSMB2, TAF7, NACA, BUB1B, HSPA5, NIFK, SAE1, YKT6, RAC1, ACTL6A, PRPF6, IMP4, HARS1, POP5, EFTUD2, TMED7, PFDN6, ERH,
CHMP2A, DYNC1H1, RPL19, FCF1, USPL1, POLD1, CNOT3, SMC4, ACTR1A, RPS17, RPN1, POLR1A, LSM7, TARDBP, NLE1, HAUS5, SNRNP27, YJU2, ELP3, PSMG3, ARMC7, PMF1, SMG1, EIF5A, BMS1,
VMP1, PPP1R12A, TIMM10, SBNO1, ITGAV, RPL23A, PCBP1, EIF3D, CDT1, DCTN6, INTS1, UQCRH, TOMM22, RPL7A, RPLP2, URI1, TRAPPC11, GARS1, RPL3, KANSL3, ALG14, ACTR2, SUPT5H, DMAP1, TINF2,
CRKL, RPA3, PSMD12, RPLP0, CSE1L, PCF11, SF3A3, TRRAP, CCNA2, TNPO3, CHMP5, UBA5, NOL9, FOXD4, TOP3A, DPH3, RAE1, PSMG2, PCBP2, ABCE1, RPA2, SRP72, CIAO1, SMG5, DNM2,
SEH1L, INCENP, CACTIN, COG2, TAF1C, UFM1, HMGCS1, BRIX1, POLR1B, WDR75, CWC22, PSMC6, SF3B2, EIF2B1, TUBGCP3, TANGO6, CRCP, CPSF1, NDOR1, NOC4L, RPL37A, DHPS, NUP93, THOC1, NAE1,
RPS3A, TMA16, RFT1, PWP2, EIF3E, EIF4E, TTC27, FBXO5, SMG6, CPSF4, BRD4, ESF1, GTF2A2, TAF5, EXOSC10, NUBP1, SACM1L, PSMD1, DARS1, UBE2N, VARS1, TRIT1, SRSF11, ARHGEF7, ILF3,
SCFD1, GTF2E1, GTF3C5, CCNH, PPP2CA, PHAX, POLR2C, EXOSC2, DDX42, NRF1, HEATR1, EBNA1BP2, NSA2, PIK3C3, POLR2H, VPS18, PRPF3, PRMT5, TTK, IPO9, HSPE1, PABPC1, VPS41, KAT8, SNRPC,
TRIAP1, ORC6, KRAS, CENATAC, DAD1, MRTO4, PSMG1, YARS2, PPP1R7, H2BC11, WDR3, SNAP23, HAUS6, BRAT1, ANKRD20A2P, RPS27A, MCM3AP, ZNHIT2, EMC3, RPL26, TICRR, RAD21, MDN1, CENPW, PI4KA,
THOC7, ZMAT5, TAMM41, FERMT2, KTI12, DHX33, SNRNP35, RPE, UBAP1, EIF6, SEC61A1, CRLS1, PGS1, NUP214, POLR2G, NOP14, TPX2, PTK2, SNRNP70, SUGT1, NAPA, ABCF1, GNL2, CHD4, ARCN1,
SEC61G, SNRPD3, ATR, SMNDC1, HDAC3, MED26, NCAPH2, UPF1, CDCA5, FMC1-LUC7L2, AFG3L2, BANP, URM1, ZC3H8, RPP21, THAP1, PPP4C, PAK1IP1, RPS18, WDR12, TEX10, PSMC2, RPL6, RPL36, SLC25A10,
IARS2, ARMC5, RBM19, CIAO2B, UBA3, WDHD1, PSMC1, CFLAR, CDC6, EXOC3, TTC1, CENPK, SUPT16H, ESS2, PTPN23, DDX23, IPO11, CNIH4, IMP3, CDC37, FNTB, TMEM258, IPO13, PPP1R15B, EIF2B2,
RANGAP1, SPTLC1, PDCD2, POLR1E, NELFA, NPLOC4, PPA1, DCTN2, UBE2C, GPN3, RPL10A, HNRNPC, WDR7, NFYC, EP400, RMI1, COPS8, ST20-MTHFS, DCTN5, ELL, TPR, UROD, POLR2K, DCTN3, RPS2,
ALG1, NAT10, TRAPPC4, RPS12, SLU7, PSMD2, SUPV3L1, MOCS3, RFC5, ACSL3, CINP, KCMF1, SRP68, CHERP, GLE1, SHQ1, SART3, TRAIP, RPTOR, PELO, HYPK, NOL6, NCAPD2, JAZF1, SYMPK,
PDAP1, EEF1A1, INTS5, DDX24, ATF4, RPS25, SNIP1, TBL3, RPP14, ANAPC15, UTP3, RPS5, UBE2L3, RBM14, PRPF40A, RTCB, RNPS1, PSMD11, NOL8, GMPS, AGAP6, AFG2B, MIS18A, ELAC2, LSM3,
NAA35, TMSB10, TAF8, PPP1R8, AHCTF1, GRB2, SIN3A, ELP2, CEP192, METTL14, CEP131, CHORDC1, POLA2, RPP30, TIMM44, UTP18, INTS4, GTPBP4, EIF3H, EIF3F, IFITM3, RUMY2, ERCC2, UFD1, EFL1,
ATP6V1E1, DIS3, NVL, ZNF830, RPL13, LETM1, CPSF2, PAXBP1, YBX1, ITGB5, GJA3, SNAPC4, ILF2, MED22, NOP10, TSG101, CTNNBL1, PXN, PLK4, UNC50, SFSWAP, EXOSC5, CDIPT, HAUS3, HNRNPU,
CCAR1, NUTF2, DYNLL1, GOSR2, EXOSC4, RPP40, PYROXD1, GBF1, ZNF676, CHCHD4, NFYB, NUP43, C3orf38, ZCRB1, GTF3C6, HSPD1, EPRS1, KRI1, CTU2, ELOB, RAD51, HIRA, RPSA, PIK3R4, CMTR1,
RPS15, MCM4, PSMB1, RGPD6, COPS4, SARNP, RPL34, HGS, POLD2, INS, YPEL5, CENPN, SEC16A, WDR1, SART1, PSMB6, PPP1R11, CFL1, TBCC, BRF1, MFAP1, RPS27, TTC4, CYCS, CCT6A,
TBCA, SPRTN, POLR1H, MCM6, IPO7, BANF1, TRAPPC5, SPCS2, MVD, KIN, MARS2, RAD51D, GRWD1, LARS1, NUP160, ARGLU1, MED6, DDOST, TEPSIN, EIF2B4, AK6, NPB, NHLRC2, SNRPB2, ELMO2,
MED1, TICAM2, ZBTB11, PPP6C, LSM5, PTAR1, MED9, SRRM1, DDX11, PGD, NAA20, STRAP, WWTR1, SNAPC2, OR4F4, GNB1L, EEF1B2, CHMP7, CDK6, BCAR1, ZNG1B, PLA2G10, CEBPZ, WDR24, KRR1,
EIF2B5, NOB1, MED17, UPF2, PTPA, NOP16, GET1, VHL, GTF2H1, CNOT1, ANAPC5, RCL1, RFC4, RRP7A, VPS51, GTF2H4, SYF2, 729574, THOC5, TOPBP1, SEC62, CPSF6, TMED2, XPO5, MRPS21,
NOTCH2NLA, SKA1, TUBGCP4, SASS6, COG1, CCT8, DR1, PPAN, ATP5MF, ROMO1, NUDC, AQP7, EAF1, ADSL, SEPHS2, RPS23, XRCC3, LRRC37A3, EIF4B, PWP1, OSTC, XRCC5, STAT5A, NRDE2, PKM,
MRPL57, MCM3, NCKAP1, DENR, MAT2A, MED7, SNF8, H2BC4, ZNF559, SPDL1, RBM17, GET3, HNRNPL, MLST8, U2SURP, GEMIN6, KRTAP4-2, CTDP1, MNAT1, PHB2, TUBB8, RBM28, ARPC4, RBBP4, GTF2F2,
TARS2, SURF6, RRN3, GMPPB, EMC1, ENO1, TBL1XR1, RPL38, TUBG1, NXF1, EXOSC3, POTEG, COG6, CMPK1, RPN2, MPHOSPH10, KDM2A, NAA25, TOMM40, UBIAD1, WDR55, PPP1R10, CDK11A, LAMTOR2, C9orf78,
RNF4, PLRG1, POLR2F, PTBP1, OTOP1, PFN1, STX5, BRCA2, ACTR6, SPCS3, HMGCR, ACTR8, TERF1, XRN1, NUP88, SKP2, ZNF492, KIF18A, TTI1, RBMXL1, EEFSEC, TUBA1C, BCLAF1, DLG5, SDHD,
ATP6V1C1, TUBGCP6, RAB10, RRP15, TFRC, TSEN2, TELO2, TERF2, AFG2A, RABIF, SNRNP40, MMS19, MSTO1, PPY, GMNN, VMA22, MED18, USP8, CCDC174, NAGLU, LINC03124, EWSR1, TBC1D3B, KAT5, MICOS10,
TSPYL5, LSM4, SRP14, FAM86B1, GGTLC2, NUBP2, GTF2E2, RRS1, INTS14, MIS18BP1, PYM1, RBM48, STRIP1, INTS7, NUP98, BOP1, DDX18, NSMCE1, YEATS4, CEP43, ICE1, SUGP1, AKIRIN2, EMC7, CIAPIN1,
DOLPP1, LTV1, KRABD5, HAUS4, PNPT1, GINS3, FDXR, TTI2, NUP107, RBBP8, NUP54, UBA52, FADD, PREB, SUMO2, VMA12, GTF3C1, ANAPC1, DDX27, NKAPD1, MRPL45, NCAPH, ZNF574, SLC7A6OS, ZNF317,
SEM1, NDUFAF8, POLR1F, CCNB1, RPLP1, NUP62, PES1, KRTAP5-7, DHX36, FEN1, PSTK, CHTF8, KANSL2, FXN, WDR77, BRD2, ORC1, LSG1, DNAAF10, YEATS2, GTF3C2, EIF4G1, OR1E2, CPSF3, EXOC7,
TOP1, DNAJA3, SEPSECS, MRPL12, CTR9, SRSF10, PKMYT1, UXS1, RPL15, MRPL33, TIMM23, SRRT, STARD7, GOLGA6A, LENG8, TIPIN, FAM133B, GNL3, PAF1, PPIL4, TEAD1, FAM25G, HNF1B, GALP, TPP2,
EXOSC6, POT1, MIOS, YAE1, PGAM1, FDPS, SRCAP, ODR4, DNAJC8, RNASEH2A, TXNL4B, PABPN1, RPAP2, GSDMA, TIMM13, RNF20, VPS28, EXOSC7, OR11H1, RRAGC, POLR3D, CDC73, RAD17, SMARCB1, PPIL1,
COX7C, SMN2, NUP155, ATP6V1D, DNAJC9, CCND3, NBPF3, TMEM165, PTPMT1, CCDC86, SENP6, SRFBP1, NUDT4, NPEPPS, ILK, RIOK1, RAD51C, XRCC2, POP1, POLR3E, DAXX, METTL3, POU5F1B, COQ4, SLC35G6,
DDX51, AQR, PPME1, MAGOH, HS6ST1, FARSA, COPE, LAMTOR3, GOLGA8K, CDC40, GPAT2, LCE1C, NUCLEOLIN, RAB7A, DDX20, DDX5, DDX6, MYO1H, UBQLN4, CHCHD1, NSMCE3, VPS35, UVRAG, MRPL21, CDC26,
NRBP1, NDUFS5, ALG1L1P, PNKP, COX17, GEMIN4, ARGFX, WTAP, MRPS23, H3C13, FRG2, SSBP3, UFL1, POLR3C, SKIC8, PDE4DIP, UBE2D3, UTP11, UTP23, FOXN1, USP37, GTF2H3, HSCB, PRKRA, MZT1,
GPX4, RAD9A, VIRMA, ATP6V1H, URB2, ZNG1C, PDPK1, LSM11, ADNP, ZNHIT3, SDAD1, RPF2, MEPCE, UBE2H, NPM1, SEC61B, INTS15, ALG5, TMX2, CSTF3, EXOC1, NOL12, RPL41, IFITM2, MED28,
TUBGCP5, CUL2, ZNF217, RPAP3, SGF29, EIF4G2, RRP1, FNTA, CHMP4B, PPIE, FCGR1BP, ING3, NHP2, SP3, SUPT4H1, THOC3, TAF10, TBCE, TAF2, ZNF816-ZNF321P, RHOA, MAPKAP1, ERP44, DMRTA2, TGS1,
LAMTOR4, ICE2, H2BC13, AGAP5, EEF2KMT, MRPL10, CCT5, GTF2H2C, EEF1G, SRP9, CSTF1, GPR179, MRPL55, SDHC, ACTR1B, SNUPN, ARFRP1, RHOQ, NPAT, FNBP4, TAF1B, PPIL2, VRK1, GAS2L2, RBAK-RBAKDN,
RPL28, AHCY, SF3B6, ASPSCR1, CDAN1, IMPDH2, LSM10, GABPA, PPP4R2, DDRGK1, CHMP3, TPI1, KIF18B, DOLK, DDX46, DCTN4, NELFE, MED21, STX18, METAP2, RTRAF, ZNF207, RBM42, SPATA31A6, UTP25,
RTF1, RPL17-C18orf32, NDUFAB1, PSMD8, PSMC4, CCDC137, ANAPC13, AATF, ATRN, STIL, MRPS35, COASY, PDCL, SRSF6, PGBDF, OXLD1, HSP90B1, DPPA2, HMGN2, GET4, GTF3C4, HAUS8, RNASEH2C, PPP2R3C, ASCC3,
EXOC8, MRPL38, THG1L, EPN3, ZSCAN20, BUB1, MTRNR2L8, SMC5, C19orf53, H2BC6, TSEN54, NUP58, MAD2L1, ISG20L2, EIF2S2, TAPT1, CNN2, NUDCD3, FSCN2, MRPL27, TPRKB, SLC35B1, NKX2-5, HSPE1-MOB4, DDX21,
RBFOX3, CCL16, KIF2C, NOP53, HAPLN2, SETD1A, FOXD4L6, NOL11, TADA3, FAAP100, SDC1, GGNBP2, CTPS1, XYLT2, TFIP11, CEP85, H2BC14, KLHL11, REV3L, BRCA1, CCDC51, DCLRE1B, E2F6, BRK1, WDR70,
MRPL53, CHLSN, CCDC144NL, MRPS9, DOHH, KRT10, TRMT5, OR7A17, HJURP, OR7A10, NOC2L, VCL, PRELID3B, ZNF284, ORC3, RIOK2, RPL29, ATRIP, OIP5, AP2M1, HAMP, DLG1, TPT1, BDP1, OLFML3,
MST1, EXOC5, TSEN34, MGAT1, PPIA, MANF, GFER, DSN1, MRPS7, ZC3H13, NPIPA1, NSRP1, ENGASE, ZNF687, RTF2, WDR26, SRPRB, RPF1, COG7, BAP1, SARS2, ZNHIT6, LIMS1, SRRM2, ALYREF,
RARS1, RIC1, CCND1, NUP35, CPNE7, SDHAF2, PAK2, STON1-GTF2A1L, SOD2, ZNF407, SEC63, CYB5R4, SPDYE1, ITGB7, CERT1, PRODH2, PIGO, EIF1, THOC6, KANSL1, CXCL14, TIMCC, ZFP69B, ACOT12, DDX59,
OR5K2, ARPC3, ZBTB17, NFE2L2, WBP1L, UAP1, VPS37A, UBC, WDR25, PPP1CA, DHX16, KRTAP10-9, DDX19B, CDS2, AAMP, SYVN1, HNRNPA1L2, ZNF254, TMEM240, KRT6A, ZPBP2, SLC16A5, USF2, RPS7, PPRC1,
MED24, ARPC2, DSCR4, EMC4, CCDC59, VPS29, FTSJ3, NSMCE2, HLA-C, ALG8, FIP1L1, LCMT1, SLC25A3, CAMLG, ADAR, SHLD1, RDM1, TTF1, TEN1, TBC1D29P, BBLN, VPS16, OR2T3, PSME1, CCNL1,
CENPH, ORC4, MRPL43, PKN2, CEP295NL, CENPE, ZCCHC9, GCN1, VPS72, UBE2G2, ZNF253, RARS2, NBEAL1, ADRM1, MCMBP, PNN, NSD1, RBBP6, FAM32A, IYD, ZNF273, PPARGC1B, NUCB1, GEMIN7, CMKLR1,
SINHCAF, TTF2, ERBB2, IFT70A, H2AC20, ORC5, BPTF, SUCO, MRPL39, TOE1, ZC3H18, OR1D2, INTS2, TRIM49C, HSD17B12, SLC39A10, ACACA, PPM1E, RANBP2, TBC1D16, LMTK1, NDUFB6, PSD4, TIMM9, KCNA10,
PTPN1, NBPF11, SRP19, CWF19L2, RPL36AL, EXOC4, ZNF468, TAF1D, CNTNAP1, CPAMD8, LINC02875, SPRR2G, MRPL18, LRRC37B, DDX52, OR8K1, ELOA3BP, MRPS27, OR1J1, MFN2, TNNT2, ALG9, MARK2, DPY19L2, DICER1,
TADA2A, BAIAP2, MRPS12, TRMT6, DHFR, SPAG5, SKP1, ZNF442, HECTD1, MRPL35, USP39, NUP153, PROCA1, GOLGA8N, CTBP2, SRPRA, EDC4, FAF2, GOLGA6L1, LGALS3BP, TMEM105, MSL1, EPOP, MRPL28, TRAF2,
CDK4, RNF8, RARRES2, IFNLR1, AARS2, MBTPS1, PCDHA4, KLC2, TOMM20, UNC119, FBXO47, TBP, NDUFB3, OBP2A, SYT1, ZNF169, MTRNR2L1, MRPS22, MRPS34, SLC9B1, FBLIM1, CD2BP2, YTHDF2, WDR46, GNPNAT1,
KRTAP9-4, CCDC78, DAP3, KLF7, KPNA6, RAPGEF1, UBXN4, PSAT1, MRPL2, ZNF24, CTAGE9, COA7, DMKN, CRIPTO, RNASEH2B, ACTG1, CBLN1, HINFP, NOL7, RICTOR, SPTSSA, MTPAP, KRT16, NUMA1, HNRNPM,
PNISR, ARF4, POMP, USP10, MAFG, DERL2, E4F1, GSTT2B, CACNB3, PI4KB, CASQ1, POLRMT, CUL3, ERVW-1, OR2M3, SPATA31G1, CPAP, GPR17, KCNE2, OGFR, TSSK3, CACNB1, PGAP3, C19orf12, INTS13,
TRPM7, CDRT15P3, ESCO2, CHD1, SPDYE2, MAX, SLC38A10, BNIP1, HCRTR1, RRP9, ZNF33B, ERCC3, PRAMEF17, ACLY, EPS8L3, YAP1, DYNC1LI2, SMURF2, CNOT9, ZRANB2, PTPN11, EXOSC1, TNNT1, ADAT2, ERAL1
